CPC013 HA1E 6H-hy-10161-10.0
Homo sapiens, Enrichr library LINCS L1000 Chem Pert

Set type: genes differentially expressed after treatment with a drug or compound
Resource: https://clue.io/

Up-regulated or higher (26):
AKAP13, CBLL1, CEP104, CIZ1, CLTA, EPS15, ERG28, GAR1, IL16, KRIT1, LAMP2, LHCGR, LPCAT4, MEIS3P1, MTMR7, NBR1, PIGF, PKP3, PPFIBP2, PPIA, PPP1R14B, PRNP, QKI, RETREG2, ST8SIA3,
TM4SF1

Down-regulated or lower (39):
CIB2, ALX3, BTBD7, ATXN7L1, CACNB1, ADM, CARMIL1, HNRNPAB, LINC01565, DYNC2LI1, EHD1, EMC7, AIMP2, CELSR3, ABCA2, GH1, CEBPE, CYP4B1, ASAP3, CCHCR1, AQP1, SMNDC1, CDH4, TIPARP, PPP2R5D,
CHMP6, SEC22B, AAGAB, UBE3C, AKR1B1, CEACAM5, DST, CLEC4M, ADSL, H4C4, BBX, CASP2, BMP1, SH3BP5
